Organism: Homo sapiens
Source: Enrichr library LINCS L1000 Chem Pert
Set type: genes differentially expressed after treatment with a drug or compound
Resource: https://clue.io/

Up-regulated or higher (104):
AASS ADCY2 ADH5 AKAP8L AOX1 ARHGAP25 ARID4B ARID5A ARL3 ARPC2 ASRGL1 ATP5PF AURKA BOP1 BTF3P11 C11ORF48 C2CD5 C5 CA14 CBLL1 CCL25 CCNB1 CD44 CDH3 CDHR1
CEP76 CFAP68 CFH CHD8 COQ8A CPD CTF1 CYLD DCAF10 DICER1 DRD2 DTNA EDA EPHB1 EPOR ERLIN1 ESR1 FBXL12 FERRY3 FOXF1 GNL3L GYS1 HAVCR1 HFE HNRNPA3
HOMER2 HSD17B11 INVS JPT2 JUN KDM4A KLHL35 KNG1 LDLRAP1 LOXL1 MAP2K3 MMP1 MNAT1 MVB12B NPEPL1 NPRL3 NR0B1 NR0B2 P4HA2 PCDH7 PDE4DIP PKLR POLR1HASP PPFIBP2 PPP1R14B
PTK2B PWP1 REEP4 RGS2 RGS9 RNF34 RPA1 RREB1 SH3BP5 SLC27A3 SMC1A SMNDC1 SOX11 SYNGR3 TCERG1 TRIM13 UBQLN2 UNC93B1 UTP14A WNT7A WSB2 ZNF839 ZNF84 ZNF93 ZNHIT1
ZNRF4 ZP2 ZPBP ZRSR2

Down-regulated or lower (54):
ACAD8 ACHE ADAM20 ADCK2 ADCY9 AGPAT1 ALPG AP3S2 API5 AREG ASAP3 ASGR2 ATF7IP ATP6V0A2 BABAM2 BCKDHB BRD3OS CACNA1I CALM1 CAPN9 CAPZA1 CCNC CIB2 CNDP2 COX7C
CPA2 CSNK2A1 CSPG4 CYP2A6 DAG1 DCAF11 DOC2B ENPP1 GABRA6 GATA2 IFT122 IFT81 KCNA2 LPAR2 LRFN4 MSH6 NPM1 P2RY14 P2RY2 PPID PPIL2 PTPN13 RBCK1 RETREG2 RFC5
RNMT SBSPON STAMBP ZNF862

Gene set: CPC006 A673 6H-curcubitacin i-10.0
